# Regorafenib_A-172

Organism: Homo sapiens
Source: Harmonizome dataset Tahoe Therapeutics Tahoe 100M Perturbation Atlas
Set type: drug perturbation
Association: gene-drug perturbation associations by differential expression of gene following drug perturbation
Measurement: gene expression by RNA-seq

Regorafenib perturbation in A-172 cell line (Tahoe Therapeutics)

Increased expression (100):
AKAP12, TRIO, NDRG1, UBC, GAPDH, COL5A1, IGFBP3, CACNA2D3, FLNB, DLG1, SEPTIN9, ANKRD11, SHB, SLC22A23, HIVEP3, NFE2L1, SP3, PKM, NAV1, RPS6KA2, BHLHE40, B2M, SRRM2, VEGFA, ENO1,
KCNMA1, SLC5A3, RPS8, LAMB1, SLC39A11, SYTL3, ERRFI1, MYH9, SAMD4A, SPNS2, H2AC6, EFNA5, MT2A, HSP90B1, PDGFB, EGLN1, RPL28, NPM1, LUC7L3, RPS12, MPRIP, HSP90AB1, RNF24, YWHAG, YEATS2,
TPM3, MED15, PODXL, TGFB1, NCOR2, MSN, ZBTB7C, SERPINB6, PDXK, DIP2C, EEF1A1, SLC2A1, SDC4, RPS3, FTH1, STEAP3, SEC61G, SET, HSP90AA1, MLLT10, FOSL1, PPIG, PCDH10, AXL, SH3BP5,
RPS27A, EZR, HILPDA, FAM114A1, PGM3, RPS2, NACA, CD109, RPS17, FOSL2, CALR, RRM2, ARHGEF10, ZNRF1, OPTN, TNNT1, SLC6A6, LATS2, DCUN1D4, ZFP36, ZMIZ1, TPM1, SPCS2, ANKRD33B, PFKP

Decreased expression (100):
- HSPA5 (heat shock protein family A (Hsp70) member 5)
- VIM (vimentin)
- TMSB10 (thymosin beta 10)
- SERPINE1 (serpin family E member 1)
- FBN1 (fibrillin 1)
- SPARC (secreted protein acidic and cysteine rich)
- LOX (lysyl oxidase)
- SOD2 (superoxide dismutase 2)
- ZBTB20 (zinc finger and BTB domain containing 20)
- ABCA1 (ATP binding cassette subfamily A member 1)
- CCND1 (cyclin D1)
- COL8A1 (collagen type VIII alpha 1 chain)
- MEIS2 (Meis homeobox 2)
- ZC3HAV1 (zinc finger CCCH-type containing, antiviral 1)
- SERPINE2 (serpin family E member 2)
- DIRAS3 (DIRAS family GTPase 3)
- YWHAZ (tyrosine 3-monooxygenase/tryptophan 5-monooxygenase activation protein zeta)
- TMSB4X (thymosin beta 4 X-linked)
- FNDC3A (fibronectin type III domain containing 3A)
- TFPI (tissue factor pathway inhibitor)
- COL5A2 (collagen type V alpha 2 chain)
- TPT1 (tumor protein, translationally-controlled 1)
- CALM1 (calmodulin 1)
- CANX (calnexin)
- FRMD5 (FERM domain containing 5)
- RTN4 (reticulon 4)
- AHNAK (AHNAK nucleoprotein)
- HLA-B (major histocompatibility complex, class I, B)
- GARS1 (glycyl-tRNA synthetase 1)
- PTMA (prothymosin alpha)
- BIRC6 (baculoviral IAP repeat containing 6)
- DST (dystonin)
- ZNFX1 (zinc finger NFX1-type containing 1)
- SLC38A1 (solute carrier family 38 member 1)
- IFI16 (interferon gamma inducible protein 16)
- IFIT3 (interferon induced protein with tetratricopeptide repeats 3)
- JAZF1 (JAZF zinc finger 1)
- RSAD2 (radical S-adenosyl methionine domain containing 2)
- MAP4K4 (mitogen-activated protein kinase kinase kinase kinase 4)
- SRPK2 (SRSF protein kinase 2)
- SCD (stearoyl-CoA desaturase)
- ANKRD10 (ankyrin repeat domain 10)
- ZEB1 (zinc finger E-box binding homeobox 1)
- HDLBP (high density lipoprotein binding protein)
- AUTS2 (activator of transcription and developmental regulator AUTS2)
- NAV2 (neuron navigator 2)
- COL3A1 (collagen type III alpha 1 chain)
- CDH13 (cadherin 13)
- AFF4 (ALF transcription elongation factor 4)
- APP (amyloid beta precursor protein)
- VCL (vinculin)
- ARPC2 (actin related protein 2/3 complex subunit 2)
- NT5C2 (5'-nucleotidase, cytosolic II)
- PJA2 (praja ring finger ubiquitin ligase 2)
- ARF1 (ARF GTPase 1)
- FBXL7 (F-box and leucine rich repeat protein 7)
- STAT1 (signal transducer and activator of transcription 1)
- TUBB (tubulin beta class I)
- PGK1 (phosphoglycerate kinase 1)
- PTPN12 (protein tyrosine phosphatase non-receptor type 12)
- DPYSL2 (dihydropyrimidinase like 2)
- NIPBL (NIPBL cohesin loading factor)
- USP34 (ubiquitin specific peptidase 34)
- HLA-E (major histocompatibility complex, class I, E)
- WARS1 (tryptophanyl-tRNA synthetase 1)
- ZFP36L1 (ZFP36 like 1 zinc finger CCCH-type)
- TM4SF1 (transmembrane 4 L six family member 1)
- ABL2 (ABL proto-oncogene 2, non-receptor tyrosine kinase)
- TBL1XR1 (TBL1X/Y related 1)
- CAVIN1 (caveolae associated protein 1)
- NUMB (NUMB endocytic adaptor protein)
- SEMA5A (semaphorin 5A)
- RPS6KC1 (ribosomal protein S6 kinase C1)
- TAX1BP1 (Tax1 binding protein 1)
- SAMD9 (sterile alpha motif domain containing 9)
- P4HA2 (prolyl 4-hydroxylase subunit alpha 2)
- THBS2 (thrombospondin 2)
- KMT2C (lysine methyltransferase 2C)
- B4GALT5 (beta-1,4-galactosyltransferase 5)
- MARCKS (myristoylated alanine rich protein kinase C substrate)
- PRRC2C (proline rich coiled-coil 2C)
- SLC38A2 (solute carrier family 38 member 2)
- S100A6 (S100 calcium binding protein A6)
- RABGEF1 (RAB guanine nucleotide exchange factor 1)
- SH3KBP1 (SH3 domain containing kinase binding protein 1)
- KCNQ5 (potassium voltage-gated channel subfamily Q member 5)
- SPAG9 (sperm associated antigen 9)
- IFIH1 (interferon induced with helicase C domain 1)
- SCARB2 (scavenger receptor class B member 2)
- MYL12B (myosin light chain 12B)
- ARL6IP1 (ARL6 interacting reticulophagy regulator 1)
- SBF2 (SET binding factor 2)
- NUFIP2 (nuclear FMR1 interacting protein 2)
- MRPS6 (mitochondrial ribosomal protein S6)
- PABPC1 (poly(A) binding protein cytoplasmic 1)
- CSNK1A1 (casein kinase 1 alpha 1)
- AKT3 (AKT serine/threonine kinase 3)
- GBE1 (1,4-alpha-glucan branching enzyme 1)
- MAP1B (microtubule associated protein 1B)
- RPL35A (ribosomal protein L35a)
